Organism: Homo sapiens
Source: Harmonizome dataset CMAP Signatures of Differentially Expressed Genes for Small Molecules
Set type: small molecule perturbation
Association: gene-small molecule associations by differential expression of gene following small molecule perturbation
Measurement: gene expression by microarray

Increased expression (100):
MEIS1, ZNF573, LRP5L, MICALL1, IFIT1, PI4K2A, KRT17, EXD3, EIF2AK2, SEMA3F, RAB6A, IRF9, KCNAB1, IFITM1, CWF19L1, QKI, LRRC20, POT1, KANSL1L, HNRNPU, OAS2, ETS2, PLCB1, HDAC11, FZD7,
MATK, SPINK5, TFG, GFI1, CYTH1, NCALD, ZDHHC11, OLFML2A, NHERF2, ZNF589, ATP6V1C1, NNT, KATNB1, MED16, IFI27, BCL7A, ISG15, IFI6, SLC12A9, PLA2G10, ST7, FSCN1, IRF2BP1, OAS3, AHI1,
CCN1, HLA-C, KCNJ3, ZNF609, TRIM25, GLYR1, PARP12, CASKIN2, MZF1, HOXC5, FEM1B, SLC44A1, SLC9A2, ITSN1, FKBP5, AP2A2, F5, BAIAP3, DXO, OAS1, SPTLC1, HERC6, ZHX3, GRIK5, TK2,
EPOR, RANGRF, ZBTB22, HMGB3P1, SYNJ2, NEK11, INO80D, LHX6, F11R, MAPK11, POFUT1, FNDC3A, DDX17, SP110, QTGAL, WWP2, SUPT3H, IFI35, CCL27, BCAP29, VDR, TJAP1, ZBTB1, MTA1, H2AC16

Decreased expression (97):
- FAM86B1 (family with sequence similarity 86 member B1 (gene/pseudogene))
- IMPACT (impact RWD domain protein)
- CCNL2 (cyclin L2)
- SUV39H2 (SUV39H2 histone lysine methyltransferase)
- MPI (mannose phosphate isomerase)
- ANXA2P3 (annexin A2 pseudogene 3)
- RASSF1 (Ras association domain family member 1)
- MKNK2 (MAPK interacting serine/threonine kinase 2)
- SIRAL2 (SIR2 antiphage like 2)
- E2F6 (E2F transcription factor 6)
- NPFFR1 (neuropeptide FF receptor 1)
- KLF10 (KLF transcription factor 10)
- CORO2A (coronin 2A)
- PPIP5K1 (diphosphoinositol pentakisphosphate kinase 1)
- ZW10 (zw10 kinetochore protein)
- MACO1 (macoilin 1)
- TIMM50 (translocase of inner mitochondrial membrane 50)
- EHHADH (enoyl-CoA hydratase and 3-hydroxyacyl CoA dehydrogenase)
- TMEM38B (transmembrane protein 38B)
- TMED1 (transmembrane p24 trafficking protein 1)
- CHML (CHM like Rab escort protein)
- TRABD (TraB domain containing)
- C1orf216 (chromosome 1 open reading frame 216)
- MAFB (MAF bZIP transcription factor B)
- LHPP (phospholysine phosphohistidine inorganic pyrophosphate phosphatase)
- GPR19 (G protein-coupled receptor 19)
- PDSS2 (decaprenyl diphosphate synthase subunit 2)
- ZNF408 (zinc finger protein 408)
- FHOD1 (formin homology 2 domain containing 1)
- BCKDHA (branched chain keto acid dehydrogenase E1 subunit alpha)
- PHACTR4 (phosphatase and actin regulator 4)
- NDE1 (nudE neurodevelopment protein 1)
- SHARPIN (SHANK associated RH domain interactor)
- MT1F (metallothionein 1F)
- GNPDA1 (glucosamine-6-phosphate deaminase 1)
- TUBA3C (tubulin alpha 3c)
- PAQR6 (progestin and adipoQ receptor family member 6)
- BCL7C (BAF chromatin remodeling complex subunit BCL7C)
- FGD6 (FYVE, RhoGEF and PH domain containing 6)
- CILK1 (ciliogenesis associated kinase 1)
- ANKRD13C-DT (ANKRD13C divergent transcript)
- MRNIP (MRN complex interacting protein)
- KLHL26 (kelch like family member 26)
- GUSBP3 (GUSB pseudogene 3)
- C10orf88 (chromosome 10 open reading frame 88)
- GMCL1 (germ cell-less 1, spermatogenesis associated)
- PSPC1 (paraspeckle component 1)
- FLVCR2 (FLVCR choline and putative heme transporter 2)
- MXD3 (MAX dimerization protein 3)
- POLD1 (DNA polymerase delta 1, catalytic subunit)
- MAP3K2 (mitogen-activated protein kinase kinase kinase 2)
- CEP70 (centrosomal protein 70)
- DENND1B (DENN domain containing 1B)
- DGKZ (diacylglycerol kinase zeta)
- GPRC5C (G protein-coupled receptor class C group 5 member C)
- EGLN2 (egl-9 family hypoxia inducible factor 2)
- GSTM2 (glutathione S-transferase mu 2)
- INPP5A (inositol polyphosphate-5-phosphatase A)
- PNRC1 (proline rich nuclear receptor coactivator 1)
- UBR7 (ubiquitin protein ligase E3 component n-recognin 7)
- TAF5L (TATA-box binding protein associated factor 5 like)
- TRIM66 (tripartite motif containing 66)
- METTL25B (methyltransferase like 25B)
- ANKRD40 (ankyrin repeat domain 40)
- GDI1 (GDP dissociation inhibitor 1)
- QDPR (quinoid dihydropteridine reductase)
- ENTPD5 (ectonucleoside triphosphate diphosphohydrolase 5)
- RUFY2 (RUN and FYVE domain containing 2)
- STAG3 (STAG3 cohesin complex component)
- SYNGR3 (synaptogyrin 3)
- FZD2 (frizzled class receptor 2)
- TLN1 (talin 1)
- ZNF219 (zinc finger protein 219)
- ZNF787 (zinc finger protein 787)
- RAB5B (RAB5B, member RAS oncogene family)
- FLRT3 (fibronectin leucine rich transmembrane protein 3)
- SGTA (small glutamine rich tetratricopeptide repeat co-chaperone alpha)
- VCPKMT (valosin containing protein lysine methyltransferase)
- ALG12 (ALG12 alpha-1,6-mannosyltransferase)
- FZD4 (frizzled class receptor 4)
- ABHD18 (abhydrolase domain containing 18)
- ARHGAP45 (Rho GTPase activating protein 45)
- PMM1 (phosphomannomutase 1)
- RIBC2 (RIB43A domain with coiled-coils 2)
- HOXC11 (homeobox C11)
- CENPT (centromere protein T)
- REPS2 (RALBP1 associated Eps domain containing 2)
- TBCCD1 (TBCC domain containing 1)
- ABCC6 (ATP binding cassette subfamily C member 6)
- LGMN (legumain)
- C1orf159 (chromosome 1 open reading frame 159)
- ZNF770 (zinc finger protein 770)
- HRAS (HRas proto-oncogene, GTPase)
- KDM5C (lysine demethylase 5C)
- URB2 (URB2 ribosome biogenesis homolog)
- P2RY6 (pyrimidinergic receptor P2Y6)
- DCAF16 (DDB1 and CUL4 associated factor 16)

Set: midecamycin-5345
